Gene set: SLC12A4
Species: Homo sapiens
Database: Harmonizome dataset LINCS L1000 CMAP CRISPR Knockout Consensus Signatures
Description: solute carrier family 12 (potassium/chloride transporter), member 4. This gene encodes a member of the SLC12A transporter family. The encoded protein mediates the coupled movement of potassium and chloride ions across the plasma membrane. This gene is expressed ubiquitously. Multiple alternatively spliced transcript variants encoding distinct isoforms have been found for this gene. [provided by RefSeq, Jan 2013] (NCBI Entrez Gene Database, 6560)
Link: https://ncbi.nlm.nih.gov/gene/6560
Set type: gene perturbation
Association: gene-gene associations by differential expression of gene A following perturbation of gene B
Measurement: gene expression by L1000 assay

Increased expression (250):
RPS4Y1 PBX1 C2CD5 HOPX PRUNE2 AKR7A2 NUSAP1 GJA1 CXCL14 DERA CCNB1 CASP10 LMO3 NTS EIF1AY MT1H DLK1 SFRP1 PDGFRA MT1HL1 LGALS1 MT1G LRIG1 LSM5 PTTG1
CD320 MATN2 TSPAN12 IMPDH2 PCNA MT1E KDM5D HEPH E2F2 AKR7A3 LIG1 ICMT LMNB2 HMGB3 PIGB GAS1 KCNJ16 MT1X BIRC5 MSLN ARHGAP6 PNMA8A MANSC1 GTPBP8 HMGB2
IMPA2 CDCA4 ID1 TMEM158 MMRN1 SLC24A3 XPNPEP1 IGFBP5 MCUB SKIC8 VTCN1 NUP85 PRKD1 SLC47A1 SSPN UFM1 SPINT2 DDX3Y DLGAP5 MT1F IFITM1 LGR5 CDC20 ABLIM1 HMGB1
VIM SRPX DIRAS3 GINS1 SERPINE2 ACE2 TIMM9 HADHA GALC PDE4D TM4SF20 FOXM1 DDX60 DPYSL3 LPAR6 TXNDC9 SEMA6A PTPRE GOLGA8H ESR1 ENPEP IGF1 RBM3 SRGN FZD1
ADGRG6 IFIT1 SCNN1A MTMR11 PTGER4 AOC1 ID4 CPS1 SNCA SPARC UBR7 GPM6B FCGBP IGFBP2 LSM2 NANOG CLEC11A LAMC1 SUCLG2 NLGN1 PPA2 MYH11 DEFA5 TCEAL1 PRKDC
RPS6KA2 FST NPR3 DPEP1 CDC25B SIVA1 RPL36 P4HB ANPEP SNRNP40 CEACAM5 PCYOX1L CDH6 RANBP1 PELI2 PPP2R3A GGCT CDKN3 ERLIN2 AKAP7 NAV2 NEK2 PTPRD TYRP1 COQ2
SLC6A8 CENPF SI COLEC12 VRK1 NSG1 LRP2 PITX3 OIP5 BCHE MUC2 GPD1L PCLAF SUCO WWTR1 REG1B RNASE1 NID2 YKT6 VDAC1 OLFM4 C7 CAMLG SUB1 ASF1B
TGFBR3 ATP10B NES P3H2 CENPU TFF3 REG1A UBE2S DMBT1 PLN CDKN1B LARS1 JPT1 FJX1 BNC2 LACTB2 TRIM28 VBP1 GRIA2 RTN1 NETO2 KRT1 IMPACT RNASEH2A SREBF1
PDZRN3 GLDC TOMM34 FANCL DEFA6 PRC1 COL5A2 KIF20A CBR3 TTC19 MAB21L2 JAG2 RFC3 PRKCA TK1 CRYBG1 STON1 EPHB3 KAZN R3HDM2 PFKL LGR4 SLC16A4 PIMREG SLC17A3
PRIM1 PFN1 MSANTD2 BMX GIPC2 BUB3 OLFML2A NOP53 SALL2 FBXO5 ZWINT LYVE1 POLR1D RARRES1 MRPL58 ADNP2 NOVA1 RFC4 RUVBL1 USP9Y RASAL1 ATP5MC2 CENPE RBBP8 IFITM2

Decreased expression (250):
HSPA1A, CA2, ATF3, LTF, STK10, AKR1C2, SERPINA3, G0S2, CPD, MYO1B, DSP, HACD3, EGR1, KLF9, HSPB8, SERPINA5, GADD45A, XIC, CFB, ATP6V1C1, MMP9, DKK1, SERPINB8, ZNF281, CXCL13,
RRAGD, SPR, BAG3, LRRFIP1, POLR2D, ELL2, HSPA6, S100A10, GEM, AKR1C1, F3, MET, KLF6, TPBG, ORM1, PTGES, ARID5B, HACD1, EZR, SC5D, MARCHF6, ZFAND5, BRD4, PPP2R5E, MGLL,
CLU, TBC1D9, CCL20, RUNX3, HSPB1, SMC1A, FRS2, DNAJA1, INHBA, FOXD1, PEA15, RTN4, ANKRD12, JAK1, PDP1, C3orf52, MIR22HG, CADM1, RPS6KA3, CES1, F7, FYB1, EFHD1, CUX1, PMAIP1,
AZGP1, MAFB, CCL14, AKAP9, SLC38A1, C4BPA, DUSP2, AIM2, HSPA4L, HSPE1, DHRS2, HMOX1, LAMB3, RHOB, ABHD3, EMP1, GADD45B, GLUL, CD14, CP, CAB39, MYC, H2BC5, RND3, LYST,
WDR45, CCL19, CNPY3, ANGPT1, CCR7, STC2, TSC22D1, RASGRP3, BIK, KYNU, KRT18, CD59, SLIT2, SNAI2, TIPARP, YRDC, KCTD12, ASAP1, P4HA2, KLF7, IFI30, LAMP3, SLC1A3, TNIP1, AQP9,
GUK1, TUBB2A, NCOA3, BID, PICALM, PRSS8, OSBPL9, ITGB1BP1, USP47, NCF2, RAB9A, ZKSCAN1, PIEZO2, AHSG, RBMS1, ATP6V0B, MAP1LC3B, FOSB, CD36, UBE2E3, WASL, KPNA4, ROBO1, DLX2, SELL,
GTF2I, SEC62, TLR4, ACSL1, FYN, GPC3, RABEP1, AHSA1, POU2AF1, NFATC3, FNBP1, IL1A, TMEM176B, CLDN10, KLHL24, IL6, SHC1, RDX, SCGB1A1, EGFL6, IL1RN, SLC7A6, SCARB2, GOT1, GAPVD1,
SERPING1, EXPH5, RC3H2, DSE, SYNE1, SOWAHC, COCH, MAEA, POSTN, AP1S1, SERPINE1, ATF7IP, HSPH1, HMGCS2, GRN, RARRES2, TUT7, TSC22D2, PAK1, SENP6, ATP6V1G1, ALDH5A1, CD52, TARP, RNF111,
ZNF91, MDM2, RAB5C, MAN2A1, DYNLL1, SOX9, MAGEA3, BANP, NHS, ST6GAL1, EGR2, SNX13, SPATA20, CXCL10, STAT6, TNFAIP3, PER1, AUP1, EXOC2, RHOBTB3, OSBPL2, ALDH1A3, TBC1D8, PCOLCE, INPP4B,
CNOT4, LPXN, SH3BP4, BUD31, PLEK2, CCNA2, TPD52L1, VTN, CDKN1A, C5AR1, GPR87, ASAP2, ANXA3, CRK, SDCBP, EXOC5, MED1, KPNB1, LCP1, TRIB3, PIK3C3, ITGA6, TPM4, TGFBI, CXCL8
